LJP006 SKBR3 24H-radicicol-0.12
Homo sapiens, Enrichr library LINCS L1000 Chem Pert

Set type: genes differentially expressed after treatment with a drug or compound
Resource: https://clue.io/

Up-regulated or higher (52):
- UGT2B28 (UDP glucuronosyltransferase family 2 member B28)
- ZNF91 (zinc finger protein 91)
- FXR1 (FMR1 autosomal homolog 1)
- HSPA8 (heat shock protein family A (Hsp70) member 8)
- ERBB4 (erb-b2 receptor tyrosine kinase 4)
- PLCB4 (phospholipase C beta 4)
- AUTS2 (activator of transcription and developmental regulator AUTS2)
- HMGCS2 (3-hydroxy-3-methylglutaryl-CoA synthase 2)
- HSPA6 (heat shock protein family A (Hsp70) member 6)
- PLTP (phospholipid transfer protein)
- PDCD4 (programmed cell death 4)
- KIZ (kizuna centrosomal protein)
- SLC3A1 (solute carrier family 3 member 1)
- CLDN10 (claudin 10)
- SMC1A (structural maintenance of chromosomes 1A)
- CCDC28A (coiled-coil domain containing 28A)
- ST13 (ST13 Hsp70 interacting protein)
- STK39 (serine/threonine kinase 39)
- NME5 (NME/NM23 family member 5)
- AQP1 (aquaporin 1 (Colton blood group))
- TSPAN8 (tetraspanin 8)
- TPD52L1 (TPD52 like 1)
- ALDOB (aldolase, fructose-bisphosphate B)
- MAF (MAF bZIP transcription factor)
- CCND2 (cyclin D2)
- PLCB1 (phospholipase C beta 1)
- OGDHL (oxoglutarate dehydrogenase L)
- CFB (complement factor B)
- HSPD1 (heat shock protein family D (Hsp60) member 1)
- HSPA1A (heat shock protein family A (Hsp70) member 1A)
- PLIN2 (perilipin 2)
- RNF128 (ring finger protein 128)
- TPBG (trophoblast glycoprotein)
- DLK1 (delta like non-canonical Notch ligand 1)
- PUDP (pseudouridine 5'-phosphatase)
- PRUNE2 (prune homolog 2 with BCH domain)
- PTPRO (protein tyrosine phosphatase receptor type O)
- MAOA (monoamine oxidase A)
- TCN1 (transcobalamin 1)
- EGF (epidermal growth factor)
- BAG3 (BAG cochaperone 3)
- GPNMB (glycoprotein nmb)
- SELENOP (selenoprotein P)
- ABAT (4-aminobutyrate aminotransferase)
- CEACAM6 (CEA cell adhesion molecule 6)
- IGBP1 (immunoglobulin binding protein 1)
- GSDME (gasdermin E)
- SERPINB1 (serpin family B member 1)
- LDHB (lactate dehydrogenase B)
- KCNJ16 (potassium inwardly rectifying channel subfamily J member 16)
- COL2A1 (collagen type II alpha 1 chain)
- SLC26A2 (solute carrier family 26 member 2)

Down-regulated or lower (56):
ANOS1, BST2, BTG3, CCL2, CD36, CD52, CEP15, CHIC2, COMP, CRIP2, CSRP1, CSTA, CXADR, CYP1B1, DDX3Y, DEGS1, DTL, EIF1AY, EMP1, F12, FABP4, FABP5, FOXG1, HAT1, HSPA13,
ID3, IER3, IFI44L, KDM5D, KRT6B, KRT7, KYNU, LMNA, MARCKS, MMD, MMP7, NFKBIA, NQO1, PDGFRA, PMEPA1, PNP, PPBP, PRKCD, RPS4Y1, S100A7, S100A9, SCD, SERPINE1, SFRP4, SLC5A6,
SLC7A11, TACC1, TGFBR2, TLE1, TM4SF1, TNFSF4
